Gene set: CPC002 VCAP 24H-t 0070907-10.0
Species: Homo sapiens
Database: Enrichr library LINCS L1000 Chem Pert
Set type: genes differentially expressed after treatment with a drug or compound
Resource: https://clue.io/

Up-regulated or higher (49):
- ABCC8 (ATP binding cassette subfamily C member 8)
- ABR (ABR activator of RhoGEF and GTPase)
- ADRA1A (adrenoceptor alpha 1A)
- ALPG (alkaline phosphatase, germ cell)
- BBS7 (Bardet-Biedl syndrome 7)
- CCR9 (C-C motif chemokine receptor 9)
- CDC16 (cell division cycle 16)
- CDHR1 (cadherin related family member 1)
- COMMD8 (COMM domain containing 8)
- COQ8A (coenzyme Q8A)
- CPSF7 (cleavage and polyadenylation specific factor 7)
- DPF2 (double PHD fingers 2)
- DPT (dermatopontin)
- EPHX2 (epoxide hydrolase 2)
- ERBIN (erbb2 interacting protein)
- GAP43 (growth associated protein 43)
- GNRHR (gonadotropin releasing hormone receptor)
- GPD2 (glycerol-3-phosphate dehydrogenase 2)
- IL16 (interleukin 16)
- INTS9 (integrator complex subunit 9)
- ITGB5 (integrin subunit beta 5)
- ITM2B (integral membrane protein 2B)
- KAZALD1 (Kazal type serine peptidase inhibitor domain 1)
- KCNK7 (potassium two pore domain channel subfamily K member 7)
- KIF14 (kinesin family member 14)
- KIF18B (kinesin family member 18B)
- KIF2C (kinesin family member 2C)
- KIRREL1 (kirre like nephrin family adhesion molecule 1)
- LOXL1 (lysyl oxidase like 1)
- MRPL12 (mitochondrial ribosomal protein L12)
- MTERF3 (mitochondrial transcription termination factor 3)
- MVB12B (multivesicular body subunit 12B)
- MYLK (myosin light chain kinase)
- NCR1 (natural cytotoxicity triggering receptor 1)
- NPRL3 (NPR3 like, GATOR1 complex subunit)
- NRG1 (neuregulin 1)
- NRXN2 (neurexin 2)
- NXT1 (nuclear transport factor 2 like export factor 1)
- PDHX (pyruvate dehydrogenase complex component X)
- PHAF1 (phagophore assembly factor 1)
- PPP2R5D (protein phosphatase 2 regulatory subunit B'delta)
- PRR5 (proline rich 5)
- PSMG1 (proteasome assembly chaperone 1)
- PTMA (prothymosin alpha)
- PTPRA (protein tyrosine phosphatase receptor type A)
- PTPRC (protein tyrosine phosphatase receptor type C)
- RPL23AP7 (ribosomal protein L23a pseudogene 7)
- SGF29 (SAGA complex associated factor 29)
- SNHG20 (small nucleolar RNA host gene 20)

Down-regulated or lower (45):
ADAMTS7, AFF1, ALDH6A1, ARHGAP28, ASAP2, ATP2B2, BNIP3, BTN2A1, CALU, CCDC15, CCHCR1, CDC14B, CDC45, CENPS, CEP68, CGRRF1, CHL1, CLEC4A, CLIC4, CLU, COPS8, CTBP2, DIMT1, DNAJB4, DYNC1LI2,
ENSA, FERMT2, GMDS, IGF2BP2, IKBKB, KDM3A, LHCGR, MIA2, MTCL1, PHKA1, PLS1, PSMB10, RAD51C, RRAGA, SATB1, SLC19A4P, TBC1D1, TIMELESS, TP53BP1, WASHC3
